Gene set: (S)-Crizotinib_NCI-H460
Species: Homo sapiens
Database: Harmonizome dataset Tahoe Therapeutics Tahoe 100M Perturbation Atlas
Description: (S)-Crizotinib perturbation in NCI-H460 cell line (Tahoe Therapeutics)
Set type: drug perturbation
Association: gene-drug perturbation associations by differential expression of gene following drug perturbation
Measurement: gene expression by RNA-seq

Increased expression (100):
- NAMPT (nicotinamide phosphoribosyltransferase)
- EFNA5 (ephrin A5)
- ASPH (aspartate beta-hydroxylase)
- TXNRD1 (thioredoxin reductase 1)
- CDH11 (cadherin 11)
- MYOF (myoferlin)
- TRIO (trio Rho guanine nucleotide exchange factor)
- HSPD1 (heat shock protein family D (Hsp60) member 1)
- HSP90AA1 (heat shock protein 90 alpha family class A member 1)
- GDA (guanine deaminase)
- NRCAM (neuronal cell adhesion molecule)
- GRAMD1B (GRAM domain containing 1B)
- NEK7 (NIMA related kinase 7)
- RASSF8 (Ras association domain family member 8)
- LIMCH1 (LIM and calponin homology domains 1)
- FNDC3B (fibronectin type III domain containing 3B)
- HSP90AB1 (heat shock protein 90 alpha family class B member 1)
- PM20D1 (peptidase M20 domain containing 1)
- EPB41L3 (erythrocyte membrane protein band 4.1 like 3)
- GBE1 (1,4-alpha-glucan branching enzyme 1)
- RTN4 (reticulon 4)
- DCBLD2 (discoidin, CUB and LCCL domain containing 2)
- SEMA3A (semaphorin 3A)
- SCD (stearoyl-CoA desaturase)
- CD109 (CD109 molecule)
- COL5A2 (collagen type V alpha 2 chain)
- CENPF (centromere protein F)
- CTSC (cathepsin C)
- SLC39A8 (solute carrier family 39 member 8)
- CXCL8 (C-X-C motif chemokine ligand 8)
- NPM1 (nucleophosmin 1)
- TOP2A (DNA topoisomerase II alpha)
- GAPDH (glyceraldehyde-3-phosphate dehydrogenase)
- LDHA (lactate dehydrogenase A)
- IGFBP3 (insulin like growth factor binding protein 3)
- TBC1D8 (TBC1 domain family member 8)
- PCBP2 (poly(rC) binding protein 2)
- PTGR1 (prostaglandin reductase 1)
- FLNB (filamin B)
- COL8A1 (collagen type VIII alpha 1 chain)
- TNPO1 (transportin 1)
- PABPC1 (poly(A) binding protein cytoplasmic 1)
- PSD3 (pleckstrin and Sec7 domain containing 3)
- ZEB2 (zinc finger E-box binding homeobox 2)
- ESYT2 (extended synaptotagmin 2)
- EZR (ezrin)
- ELL2 (elongation factor for RNA polymerase II 2)
- MSN (moesin)
- HSP90B1 (heat shock protein 90 beta family member 1)
- PTEN (phosphatase and tensin homolog)
- AGFG1 (ArfGAP with FG repeats 1)
- SERPINB2 (serpin family B member 2)
- SLC2A3 (solute carrier family 2 member 3)
- SPTBN1 (spectrin beta, non-erythrocytic 1)
- HNRNPA2B1 (heterogeneous nuclear ribonucleoprotein A2/B1)
- ZNF292 (zinc finger protein 292)
- COL4A6 (collagen type IV alpha 6 chain)
- CRIM1 (cysteine rich transmembrane BMP regulator 1)
- MFF (mitochondrial fission factor)
- NUCKS1 (nuclear casein kinase and cyclin dependent kinase substrate 1)
- HNRNPU (heterogeneous nuclear ribonucleoprotein U)
- FAM13A (family with sequence similarity 13 member A)
- IGF2BP3 (insulin like growth factor 2 mRNA binding protein 3)
- ITPRID2 (ITPR interacting domain containing 2)
- CARD16 (caspase recruitment domain family member 16)
- NBAS (NBAS subunit of NRZ tethering complex)
- GOLGA4 (golgin A4)
- SLC7A11 (solute carrier family 7 member 11)
- ITGB1 (integrin subunit beta 1)
- COPA (coat protein complex I subunit alpha)
- MKI67 (marker of proliferation Ki-67)
- PPFIBP1 (PPFIB scaffold protein 1)
- AVL9 (AVL9 cell migration associated)
- BIRC6 (baculoviral IAP repeat containing 6)
- SLF1 (SMC5/6 complex localization factor 1)
- SFPQ (splicing factor proline and glutamine rich)
- ENO1 (enolase 1)
- RBM39 (RNA binding motif protein 39)
- MGAT5 (alpha-1,6-mannosylglycoprotein 6-beta-N-acetylglucosaminyltransferase)
- ANKRD28 (ankyrin repeat domain 28)
- WDFY2 (WD repeat and FYVE domain containing 2)
- ERRFI1 (ERBB receptor feedback inhibitor 1)
- GPRC5A (G protein-coupled receptor class C group 5 member A)
- PRRC2C (proline rich coiled-coil 2C)
- KMT2C (lysine methyltransferase 2C)
- ACSL3 (acyl-CoA synthetase long chain family member 3)
- USP9X (ubiquitin specific peptidase 9 X-linked)
- PTPN12 (protein tyrosine phosphatase non-receptor type 12)
- ASPM (assembly factor for spindle microtubules)
- DOCK4 (dedicator of cytokinesis 4)
- DPY19L1 (dpy-19 like C-mannosyltransferase 1)
- TFPI2 (tissue factor pathway inhibitor 2)
- ENAH (ENAH actin regulator)
- PGK1 (phosphoglycerate kinase 1)
- PJA2 (praja ring finger ubiquitin ligase 2)
- OGA (O-GlcNAcase)
- NPAS2 (neuronal PAS domain protein 2)
- SPAG9 (sperm associated antigen 9)
- XPO1 (exportin 1)
- ARHGAP29 (Rho GTPase activating protein 29)

Decreased expression (100):
CD55, PDE3A, CDH13, TPT1, DPP10, PDE4D, PITPNC1, PLCB1, ADGRD1, FN1, VIM, AUTS2, TMSB10, RPL31, AGAP1, RPS24, HERC4, PRKN, RPL26, DHRSX, SMAD2, RPLP1, RPS8, PTPRM, RPL37A,
RPL35A, CUX1, ATP1B3, VCL, INTS6, RPL34, ADAMTS6, SMOC1, TTC28, HLA-B, DENND1A, MAML3, PRELID2, RABGEF1, AEBP2, SOX6, P3H2, LSAMP, NCKAP5, FMNL2, MAP7, XYLT1, PCDH15, RPS16, IMMP2L,
CTNND2, PTMA, RPL9, PCDH9, RPS19, RAB31, RPL7A, NT5C2, RPL37, PDLIM5, SOX4, RPL36A, EXT1, OXSR1, PCBP3, RPS23, HDAC4, CADM2, GLRX, CHL1, RPL12, RPS12, RPS25, RPL19, RPS6,
OGDH, RPS3, RAD51B, RPS27A, RPS17, RANBP17, RPS29, PTPRN2, ACTG1, SVIL, GNB1, FSTL4, AGTPBP1, CACNA2D3, DST, WARS1, DNAH11, RPS21, C9orf153, SQSTM1, HMGA2, ZSWIM6, NEDD4L, PAPPA, FNDC3A
